# harmaline

Organism: Homo sapiens
Source: DSigDB
Evidence: expression signature from Connectivity Map microarrays

Down in MCF7 cells (26):
WDR1, TAF9B, BUB1, MCM4, PSENEN, ANAPC5, RDX, STIP1, RARG, EXOC5, STX16, FCF1, COPA, SCARB2, KIF22, STX3, EIF5A, RRN3, MAX, MTMR1, ERLIN1, RNF6, CDV3, RRN3P1, RRN3P2,
MCL1

Down in PC3 cells (1):
- GINS4 (GINS complex subunit 4)

Up in PC3 cells (1):
- LMNB1 (lamin B1)
